# RASGRP2

Organism: Homo sapiens
Source: Harmonizome dataset LINCS L1000 CMAP CRISPR Knockout Consensus Signatures
Set type: gene perturbation
Association: gene-gene associations by differential expression of gene A following perturbation of gene B
Measurement: gene expression by L1000 assay

RAS guanyl releasing protein 2 (calcium and DAG-regulated). The protein encoded by this gene is a brain-enriched nucleotide exchanged factor that contains an N-terminal GEF domain, 2 tandem repeats of EF-hand calcium-binding motifs, and a C-terminal diacylglycerol/phorbol ester-binding domain. This protein can activate small GTPases, including RAS and RAP1/RAS3. The nucleotide exchange activity of this protein can be stimulated by calcium and diacylglycerol. Three alternatively spliced transcript variants encoding the same protein have been found for this gene. [provided by RefSeq, Jul 2008] (NCBI Entrez Gene Database, 10235)

Increased expression (249):
SPRED2 MT1E SFRP1 ENPP2 RGCC XIC CA2 MT1G NID1 IGFBP5 COL6A1 PHLDA1 POSTN TNS1 PEG10 MXRA7 CAV1 ADAMTS5 RRS1 ANPEP AKAP12 MGP SCNN1A CITED2 THY1
LDB2 FGF13 XPO7 MYBL1 COL15A1 MT1H CHN1 STC1 MT1F ADGRL2 SDC2 CD93 TPM2 TMT1A NELL1 PTGER3 MIR22HG PEG3 CPE CMAHP FRY KRT18 FLT1 PALLD FNBP1
PGAM1 RTN2 FILIP1L PNN ADIPOR2 YES1 MT1HL1 MT2A CCN2 ARG2 OGN MT1X SLC6A8 ARNT2 PFKFB3 ASPH RNF167 SLC39A6 PBX3 CXCL12 COL6A2 VEGFA COL11A1 IL32 ACTG2
NUDT9 JMJD6 TWIST1 PLCB1 LRRC17 DENND1B C14orf132 MBOAT7 EFHD1 COL3A1 PIK3CD SPARC LRRFIP1 BEX1 GOLGA8A ASAP1 CX3CL1 CDC20 GSTA1 AMOTL2 MYBPC1 NFATC3 WNK1 FKBP4 ERBB4
ADGRL4 PCSK5 PLK2 PCDH17 FHL1 PDGFD ID3 ENPEP CDH5 BCL6 PLXNB2 ZYX KLF7 SPARCL1 SEC14L1 TTN GLT8D2 ISLR AOX1 FXYD6 LGALS3 IGF2BP3 FGFR2 MAGEA3 NEAT1
CEL JCAD PEX2 MAMLD1 PKD2 EEF1A2 MGLL PNMA8A ASPN SIRPA FGF9 IMPDH2 CYP4B1 TCTA ARHGEF6 GRINA CES1 METRN TM9SF3 SHC1 RBM47 ZNF281 LPIN2 HSPA9 TMEM176B
IGF1 AHNAK PDE2A DUSP5 ACTA2 PKD1P1 CYRIA COL14A1 AHSA1 PTGER4 PCOLCE ACTA1 ANKRD11 TMEM135 CLDND1 ALDH1A2 TAGLN CCNA2 USP13 PLVAP PDZD2 WIF1 GPNMB BCL2L2 PDAP1
DSE TSPAN4 FOSL2 FMOD MSL1 SERPINB8 BMP2 GNAI1 ZFPM2 TIMP3 TBL1XR1 OXA1L RGS4 PRDX2 CPT1A TRHDE TNNT1 ACOT7 PRNP VWF LAMP5 GABARAPL1 DZIP1 BST2 SLC4A1
SST PLAUR ORC1 SNAP25 CCL17 CRYBG1 PACSIN2 ADGRG2 DKK1 AREG CDH16 MMP2 FBN1 GOLM1 LDHB TOX LYST MLF2 KLHL41 SETBP1 TMEM204 ACSL3 HSPH1 CDC42EP3 ADAMTSL3
EMCN KCNJ8 PI4KA LPP GRB7 ARFGEF1 SPATS2L RNF125 TESK1 SCARB1 ALDH1A3 PDLIM2 GFUS FBL SUCLG2 UBE2E3 BFAR FGFR1 MDFIC KMO DAZAP2 LAMA2 SRRM2 CREB3L2

Decreased expression (249):
MAP7, S100A8, S100A9, LCN2, TPSAB1, GAPDH, CPA3, CHI3L1, RPS4Y1, KLK6, LTF, SRC, ICA1, S100A12, PRG2, SOX9, SLC39A8, SLC26A2, MBL2, LGALS13, FABP5, SLPI, PI3, TM4SF1, SERPINB5,
TCN1, ALDH3A2, AGR2, FST, TOB1, IKBKE, CEACAM5, AMACR, MCUB, TXNDC9, GCA, TIMM22, AKR1C3, COX7A2, MANSC1, SLC5A6, NDUFB1, KLK7, EHF, VAMP8, TYRP1, NSG1, PMEL, FPR1, QPCT,
BASP1, HPGDS, TXNIP, OLFM4, GPX2, CXCL14, TFF3, CYBA, NNMT, CLC, CGA, TIMM8B, MYO6, HERPUD1, APOC1, ATP9A, HBB, TSPO, CHAC1, PITX3, CXADR, S100P, POMZP3, CD48, AHNAK2,
DDX6, DNAJC12, PTP4A2, CENPU, DEGS1, CAMP, CLEC2B, ATP5F1E, PSMD4, SLCO1B3, SORL1, CLDN3, EPB41L4B, UQCRQ, LXN, CPS1, SCGB2A2, CKS2, ME1, PTPRD, EAF2, HEBP2, SSBP2, PMP2, CEACAM6,
BHLHE41, KRT10, PRDX4, WASHC3, PKP1, COX7B, DSC2, SLC44A4, COMMD3, DDX11, S100A7, CALML3, NRIP3, ESR1, CD69, JUP, MAP3K5, NOX1, MLPH, IPO13, QDPR, GALNT1, DSP, TXLNA, DCHS1,
NPR3, ITGAE, IGLL1, ARMCX6, GUSBP3, ARG1, SPINK2, MARCKSL1, KRT6B, MREG, KLK8, DCT, SFN, DEPTOR, FUT8, RNF43, HS3ST1, AQP4, ITGB4, PTPRZ1, HTRA1, TIMP4, BAMBI, MGST2, CD52,
KANK1, MLF1, ATP5F1C, COXFA4, MFAP3L, JCHAIN, RPA3, PECR, PIR, BCL2A1, RHOB, NPEPL1, PRSS21, ALOX5, RUBCNL, ATP5MG, S100A4, CYB5R1, GRIA2, SPRR1A, CERT1, MORF4L1, NDUFB2, SNCA, PERP,
GSAP, TIPIN, TRIM29, NRCAM, AUTS2, SEMA4D, COX5A, PCP4, LORICRIN, ACOT13, IL20RA, PTK2B, NPAS2, S100A6, TSC22D1, RPS27L, CDH17, DCLK1, NQO2, GFAP, KLK11, ATP5MF, RAP2A, HMGCS1, NIT2,
NTRK2, CYP51A1, MYL1, KRT6A, GOLPH3L, SLC27A2, PTER, PRAME, COX6A1, ASCL1, GAL, EPHA4, TULP4, MMP7, HSPA2, CYP39A1, CXCL1, FAM171A1, DSG3, APIP, PIGT, PPA2, ATP8B1, MYB, ITGA8,
ARHGAP22, FA2H, KLK5, ATP10B, EIF3I, COCH, SLC1A3, PCSK1, CDSN, LDHA, HSDL2, TRH, FAM30A, BTG1, LGR5, SYNGR2, GLTP, DEFB4A, GM2A, FAM124B, WDR7, HDC, AAMDC, HPSE

Link: https://ncbi.nlm.nih.gov/gene/10235
